# diaminoquinazoline

Organism: Homo sapiens
Source: Harmonizome dataset LINCS L1000 CMAP Chemical Perturbation Consensus Signatures
Set type: small molecule perturbation
Association: gene-small molecule associations by differential expression of gene following small molecule perturbation
Measurement: gene expression by L1000 assay

Increased expression (17):
ANKLE2, ACAT2, DNAJA3, CCNL2, NAT2, GMEB1, LPIN1, NFATC2IP, RPS4Y1, CHFR, ADH1C, CD5L, HSPD1, PTCD2, PRDM4, DNAJC12, SEMA4C

Decreased expression (17):
- SUV39H1 (SUV39H1 histone lysine methyltransferase)
- PEPD (peptidase D)
- KYAT1 (kynurenine aminotransferase 1)
- SMC1A (structural maintenance of chromosomes 1A)
- KLHDC2 (kelch domain containing 2)
- RAB11A (RAB11A, member RAS oncogene family)
- XIC (X chromosome inactivation center)
- NFKBIB (NFKB inhibitor beta)
- PODXL (podocalyxin like)
- PGAP2 (post-GPI attachment to proteins 2)
- CHMP2A (charged multivesicular body protein 2A)
- UBA2 (ubiquitin like modifier activating enzyme 2)
- GALC (galactosylceramidase)
- RBM34 (RNA binding motif protein 34)
- SLC7A9 (solute carrier family 7 member 9)
- CEP55 (centrosomal protein 55)
- CNNM2 (cyclin and CBS domain divalent metal cation transport mediator 2)
